Organism: Homo sapiens
Source: Harmonizome dataset NIBR DRUG-seq U2OS MoA Box Gene Expression Profiles
Set type: drug perturbation
Association: gene-drug perturbation associations by differential expression of gene following drug perturbation
Measurement: gene expression by RNA-seq

Increased expression (5):
SALL3, RFPL4B, SCN11A, PPDPF, RACK1

Decreased expression (2):
- ATP5F1C (ATP synthase F1 subunit gamma)
- CCDC167 (coiled-coil domain containing 167)

Set: CC-01-ER18_0.1uM
Dose=0.1uM, Pirodomast (Novartis, 54680204)
Link: https://pubchem.ncbi.nlm.nih.gov/compound/54680204
